# Alendronic Acid-138 mg/kg in CMC-Rat-Heart-5d

Organism: Rattus norvegicus
Source: Enrichr library DrugMatrix
Set type: genes differentially expressed in rat or human cells and tissues after a compound
Resource: https://ntp.niehs.nih.gov/drugmatrix/

Up-regulated or higher (265):
Auh, Araf, Trak1, Fam53a, Tns1, Coq7, Smap2, Acaa2, Acadm, Ncoa1, Acadvl, Chmp5, Emc10, Napa, Ephx2, Sdcbp, Tacr1, Fmc1, Cops9, Nomo1, Abcf2, Itga7, Fth1, Vegfa, Dync1li2,
Bola3, Lsm14a, Uqcrh, Tpcn1, Ankrd10, Tpt1, Laptm4b, HIAT1, Clic5, Mrpl16, Hibadh, Suclg1, Gnb1, Mrpl30, Chpt1, Rsad2, Baz1b, Akap17a, Mif, Ccnt2, Bzw2, Ddc, Ndufb11, Bckdhb, Bud31,
Rbbp7, Cpt2, Tcea3, Oip5-as1, Fyttd1, Samm50, Plcg1, Clk4, Polr2f, Rps10, Shox2, Eif5b-ps1, Dlc1, Nap1l4, Wdr1, Pitpnb, Mrpl53, Dnpep, Arl2bp, Nrbp2, Map3k12, Fabp4, Glul, Txnip, Ola1,
Fh, Dusp4, Dlat, Cops2, Afg3l2, Echs1, Tcp1, Nfyb, Csde1, Nit2, Eif3g, Rps17, C7h8orf82, Rps19, Acot13, Dyrk2, Acat1, Prdx1, Lamtor2, Trappc13, Lin7b, Fam162a, Ybx1, Atp1b1, Rpsa,
Hbs1l, Vwf, Rhot1, Dlg1, Xpo1, Sugp2, Pmpca, Sts, Ndufv2, Ccng1, Mrpl43, Fbxw5, Ngdn, Amfr, Son, Ndufa3, Ttn, Ndufa5, C1qbp, Hspb7, Ipo13, Trnt1, Doc2g, Bpnt1, Pgam1,
Ehd1, Wdr83os, Dab2ip, Rbpms2, Nudt3, Sorbs1, Pacsin2, Rps11, Retsat, Etfb, Acadl, Tmod1, Cpd, Sult1c2a, Lamb2, St3gal6, Bckdk, Timm10, Coq10a, Dync1i2, Lhfpl6, Pdcd2, Nexn, Plpp3, Ndufa10l1,
Rreb1, Smad5, Ivd, Nisch, Utp3, Ccnd2, C13h1orf115, Tmem11, Zfp219, Prodh1, Hikeshi, Acox1, Nid1, Kcnt1, Ece1, Memo1, Arid2, Nop53, Ubl3, Rps8, Tfrc, Atp5f1c, Qki, Cpt1b, Timm21,
Luc7l2, Nudt4, Scn7a, Carhsp1, Fahd2a, Cox8b, Ctnnal1, Kank1, Pnpla2, Ldhb, Sparc, Lypla1, Cd74, Scp2, Gbe1, Dock9, Tmpo, Ndufb7, Cidea, Ppfibp1, Ints13, Mybpc3, Cav1, Eef1b2, Tgoln2,
Fam120a, Cox7b, Plin3, Tent4b, Atp5pb, Pacc1, Dynlt3, Hmgn3, Tsc22d4, Mrfap1, Lrpprc, Immt, Man1c1, Ythdf1, Cdk11bl1, Hypk, Cisd1, Penk, Nit1, Tpm1, Eif5, Ndufs2, Mfn1, Rpl32, Fam98a,
Cox6a2, Eif4e, Vdac2, Ankmy2, Mrps30, Ccdc141, Hrc, Nek9, Pts, Tmem256, Pdk1, Mrps35, Ndufaf8, Inha, Chchd3, Zc3h15-ps3, Phldb1, Mfn2, Snrpb, Pecr, Rpl35a, Klc1, Lamp1, Hspa8, Rps20,
Ndufs6, Rps3a, Pxmp2, Tmod3, Chkb, Ptpn11, Hsd17b2, Atp5f1a, Tubb4b, Ube2d2b, Dnajc15, Ywhae, Eif3h, Mllt6, Ptcd3

Down-regulated or lower (335):
Abra, Acads, Acta1, Acta2, Adamts1, Adora3, Agl, Ak3, Akr1a1, Akr1b1, Akt1, Alas1, Alas2, Aldh3a2, Alpk3, Anxa1, Anxa5, Arf4, Arf5, Arih2, Armcx3, Atf3, Atp5f1d, Atp5mc2, Atp5mc3,
Atp5po, Atp6v1c1, Atraid, Babam2, Baiap2, Banf1, Bmpr1a, Bpgm, Brd2, Bri3, Bsg, Btf3, Btg2, C18h18orf32, C19h1orf198, C1h19orf12, C1qb, C1qc, Camk1, Capn15, Casq1, Casq2, Cavin1, Cavin2, Cavin3,
Cbx6, Ccdc47, Ccdc80, Ccl5, Ccn2, Cd36, Cd48, Cd63, Cdc42, Cdkn1a, Cebpd, Cenatac, Chd4, Clic2, Clpx, Clu, Cnn3, Cnot7, Col4a1, Col4a5, Col5a1, Col6a1, Copa, Copb2, Cox5a,
Cpeb4, Crat, Cryab, Csrp1, Csrp3, Ctbp1, Ctdsp1, Ctss, Cyb5a, Cycs, Dapk1, Dcn, Ddit4l, Ddx27, Degs1, Dennd5a, Depp1, Dhdds, Dhrs7c, Dsp, Dstn, Dus1l, Dynll1, Efnb3, Ehd2,
Ehd4, Eif4e2, Eif4ebp1, Eln, Enc1, Ermard, Etnk1, Faap24, Fem1b, Fhl2, Fos, Gadd45a, Gask1b, Gclm, Gda, Gdi2, Gfm1, Ghdc, Gja1, Glod5, Gmpr, Gpc1, Gpx3, Grpel1, Gsta2,
Hacd1, Hadh, Haus7, Herpud1, Hk1, Hltf, Hmga2, Hopx, Hprt1, Hrg, Hspb6, Hspb8, Htra1, Ibsp, Idh3g, Igfbp5, Ino80c, Isg20l1, Itm2c, Ivns1abp, Jtb, Jun, Junb, Kansl3, Kat5,
Klf9, Pnp, Kmt2b, Lage3, Ldaf1, Ldha, Ldhal1, Ldhd, Lgals3bp, Lias, Lmcd1, Lmod2, LOC682217, Ltbp4, Lum, Lynx1, Lyz2, Macrod1, Maf1, Maged2, Map4k3, Mbd3, Mdh2, Mfap5, Mfge8,
Mgat3, Mgp, Micos10, Mims1, Mlip, Mpc1, Mpst, Mrpl28, Mrps25, Mrps33, Mrps5, Mtch2, Myadm, Myl3, Mylk3, Ndufb10, Nedd4, Nedd8, Nek7, Nipsnap1, Nme2, Nnt, Npc2, Nptxr, Nrep,
Nup35, Oxa1l, Pabir1, Papola, Papolb, Papss1, Pcmtd2, Pcolce, Pde4dip, Pde6d, Pdia3, Pdk4, Pdlim1, Pdlim3, Pdp1, Pef1, Per1, Perp, Pfdn1, Pgk1, Phb2, Phospho1, Pklr, Pla2g5, Plec,
Plekhf1, Pmp22, Pnrc1, Pnrc2, Popdc2, Postn, Ppif, Ppp1cc, Ppp1r3c, Prph, Prps1, Psma5, Psma6, Psmb7, Psmd11, Psme1, Ptdss1, Ptgr1, Ptpa, Pttg1ip, Puf60, Rab11b, Rab3a, Rab6a, Rack1,
RGD1561181, Rheb, Rhoa, Rnasek, Rnf128, Rnf7, Rpl10, Rpl12, Rpl6, Rrad, Rraga, Rsl1d1, RT1-Da, Rtl8a, S100a1, Sar1b, Schip1, Selenof, Selenop, Selenow, Serping1, Sert1, Sertad1, Sesn1, Sh3bgr,
Slain2, Slc12a7, Slc25a3, Slc25a4, Slc48a1, Sln, Slpi, Sltm, Smad4, Smim7, Snw1, Snx3, Sorbs2, Srsf11, Srsf5, Stmp1, Stx17, Sub1, Dst, Swi5, Tagln2, Tarbp2, Tceal9, Timm17a, Timm23,
Timm8a1, Tmed2, Tmem230, Tmem38a, Tmem50a, Tnfrsf12a, Tnfsf12, Tnip1, Tnni3k, Tob2, Tpm4, Tppp3, Tprg1l, Trim35, Tsc22d1, Tuba1b, Txn1, Txndc15, Tyrobp, Ube2b, Uqcrc2, Urgcp, Usp5, Vdac3, Vkorc1,
Vnn1, Vps29, Wls, Wsb2, Xirp1, Zbtb7a, Zeb1, Zfand6, Zfp36, Znrf1
